AZD-7648_HEC-1-A
Homo sapiens, Harmonizome dataset Tahoe Therapeutics Tahoe 100M Perturbation Atlas

AZD-7648 perturbation in HEC-1-A cell line (Tahoe Therapeutics)

Set type: drug perturbation
Association: gene-drug perturbation associations by differential expression of gene following drug perturbation
Measurement: gene expression by RNA-seq

Increased expression (100):
MYH9, HSP90AA1, HNRNPA2B1, RPS3, HSP90AB1, NPM1, HIVEP2, LOC102724023, HSPA8, GOLGB1, GOLGA4, SET, PPP1R15A, RPS6, NCEH1, RPS2, RPS12, SRRM2, APLP2, ALCAM, HNRNPH1, ECT2, NEDD4L, HNRNPU, PCSK5,
TAPBP, BRD2, SYNE2, ANKRD36, SON, EIF3A, DNAJC5, CENPF, MYL6, MKI67, RPL14, RPL26, EIF4A2, TMF1, TMA7, BHLHE40, AFDN, SMAD3, FLNA, PNN, RPL18, ATXN1, RPL37A, DYNC1H1, RND3,
KRT86, ZFP36L1, RACK1, RPS8, PHF3, SMC1A, TPM3, RSRC2, SPTBN1, ABTB2, CNBP, ARL6IP1, PRRC2C, RUNX1, ZSWIM6, LUC7L3, VMP1, BBX, EIF4G2, EIF4G1, RPS17, SFPQ, MACC1, HADHA, SPTAN1,
SMARCA5, FOSB, ARPP19, H1-4, DNAJA1, KTN1, PCLO, ASPH, TMED9, EEF1G, DSPP, BICC1, RBM12, DSTN, SVIL, MYOF, NOTCH2, FNIP1, AKAP12, NR1D2, HNRNPC, APP, PAPOLA, BNIP3L, PPP3CA

Decreased expression (100):
HSPA5, GAPDH, TMSB10, HSP90B1, TPT1, SIPA1L3, HMGA1, TPM4, FTL, CCND1, RPLP1, NDRG1, ERO1A, MT2A, RPS24, ACTG1, PKM, ANXA2, KRT7, PGK1, IGFBP3, DLC1, ITGA3, NF1, TXNRD1,
AHNAK, GNAS, RPLP0, VDAC1, RHEX, S100A6, LIMCH1, YWHAZ, HMGA2, ENO1, S100A10, SPINT2, LMAN1, CDCP1, CD44, TUBB, ATG7, UBE2D2, DLG1, WDR45B, EGR1, SERPINB1, TUBA1B, FTH1, TNFRSF10B,
RAB7A, BICD1, SMURF2, PPDPF, PATJ, PDIA3, MAP4, KRT18, MINDY2, BPTF, P4HB, RPL27A, SLC25A36, KRT19, RPS25, SEPTIN10, RPS16, ITGB1, WSB1, GNB1, MKLN1, PCED1B, SRGAP1, CLDN1, PTPN12,
KPNB1, ARF1, SETD5, LASP1, AGAP1, VCL, HMGB1, CHCHD2, ARPC2, CAPN2, F3, XPO1, NSD2, GRAMD2B, USP34, KHDRBS1, PHLDB2, ZNF609, TAOK1, RPL34, S100A4, CAPNS1, RPS5, TKT, RPL28
